# SEMA4D

Organism: Homo sapiens
Source: Harmonizome dataset LINCS L1000 CMAP CRISPR Knockout Consensus Signatures
Set type: gene perturbation
Association: gene-gene associations by differential expression of gene A following perturbation of gene B
Measurement: gene expression by L1000 assay

sema domain, immunoglobulin domain (Ig), transmembrane domain (TM) and short cytoplasmic domain, (semaphorin) 4D.  (NCBI Entrez Gene Database, 10507)

Increased expression (250):
SIRT3, MAP7, RPS4Y1, KRT14, AMDHD2, CDH3, CYP1B1, STC2, PUF60, CDH1, IPO13, CXCL9, AKR1C1, CCL19, SYNGR3, DSP, MAMLD1, AKR1C2, KRT6B, CTBP2, LGR4, MAN2C1, SERINC5, KRT5, ALDH3A1,
GRB14, AKR1C3, KRT17, QPCT, TACSTD2, MTCL1, KRT15, KRT6A, ARPP19, HOXC6, CCN3, ANPEP, TBL1X, KRAS, SQLE, GALNT3, LOXL1, PNN, ALDH1A1, MYO5C, SGMS1, TBC1D9, KRT16, P4HTM, FGF13,
CRISP3, PRKCZ, PDZK1, SPRR1B, GCLC, LEF1, PILRB, PERP, EREG, SIAH2, EML3, ACADVL, PLXNB1, NTRK2, NOTCH2NLA, RUFY3, NEAT1, CACNA1D, ACAP2, CREBZF, BICD2, RAB40B, VAMP1, SNX1, SFI1,
ABCC5, RDH11, TNC, SERPINE2, ZNF185, PTGER3, HSPA4L, OLFML2B, PPL, ABCA2, CXCL13, CCNL2, PCP4, CDS1, HIP1R, C2CD5, EFHD2, NSUN5P1, RHCG, RCBTB1, TCF4, ESR1, MNS1, ARGLU1, SCRIB,
ETNK1, DCLK1, PTP4A3, SERPINB5, CKS2, EPS8L2, LSS, IQSEC1, HNRNPR, PLXNC1, RBM47, PRMT3, MICU2, NUP210, ARHGEF4, DNAJB14, RTN1, LRIG1, SHMT2, PKP3, MAGED1, VCAM1, KRT81, GPR88, CLCA2,
ENPP2, MAP4K3, GOLGA8A, SERPINB4, PPFIA1, YBX3, TNFRSF25, USP32P2, IGHMBP2, EPCAM, KLK5, DVL1, SLC39A6, SERPINB3, CD151, RAD9A, PPBP, SPAG1, TPD52L1, IRX5, MET, PAQR6, ELP1, CLCN7, SIGIRR,
CCZ1B, ADCY1, C2CD2, LUC7L3, TP63, PGD, GREB1, XCL1, POLG2, TNK2, SYNE3, H1-0, BASP1, TARDBP, KCNN2, FAAH, CLGN, ANKRD10, TSPYL5, DEAF1, SACM1L, CSTA, RPL10, ENTPD4, APOBEC3B,
RESF1, SCGB1D2, RSRP1, PIDD1, DNMT1, NACC2, DMXL2, CST6, ANTKMT, ARID1A, EHBP1L1, CAMKK2, CROCCP2, SGSM2, GZMB, MGAT4B, ANO3, NPR3, SERPINI1, FGFR3, MACROD1, SH3GLB2, DHCR7, TBC1D9B, NKTR,
TNS3, SPATA20, SPG7, KLK2, LTF, CTBP1, TMEM80, TSC2, DDX11, PLPP2, GPR87, COL4A3, TIMELESS, NPY, KAZN, BCL2L1, MSMB, MCTP2, POMT1, RAB38, MXD4, ANO1, AHR, ZZEF1, MAEA,
DNAJC6, MBTPS1, HPN, PPM1B, CDK5RAP2, NAA40, SPOCK1, S100A12, BCR, PLXND1, PLCB3, AREG, MARCHF8, HTATIP2, WWC3, ASXL1, SERPINA1, CPOX, PAWR, SCAF4, PCYT2, CPSF1, FAT2, FAM168B, STAG2

Decreased expression (249):
IFI6, IFI27, PLA2G2A, IFIT1, IFI44L, MX1, IFI44, ISG15, HERC5, OAS2, TENT5A, GNAS, OAS1, FCGBP, CXCL14, MBD1, CASP10, LGALS13, IFITM1, IFIT3, EIF5A, AOC1, MX2, RSAD2, CEBPA,
AKAP12, MT1E, CTSS, PITX3, ACKR3, FABP7, SP110, ATF3, OLFML3, PLIN2, DMBT1, FAR2, LPAR6, CFI, LAMP3, GPRC5A, XIC, CCL20, RNASET2, CHEK2, LCP1, XAF1, NRN1, OAS3, USP18,
GAP43, LAPTM5, MAFF, CRABP1, ADH5, PDLIM1, ALOX5AP, ID4, OASL, RTN2, ASS1, CD53, CXADR, LGALS3BP, DCN, MT1F, ANXA1, MEN1, TCIM, PTPRO, AK4, ALDH7A1, EVI2A, EDN3, SLC35G2,
CSF1, ABCA8, ZDHHC6, SAMSN1, GPX3, TFPI2, GNE, CSRP2, PAPSS2, MOXD1, NEDD9, MAOA, COLEC12, ZG16, GIMAP4, MS4A4A, PDPN, LGALS9, ARHGAP15, LYVE1, ZFPM2, VSIG4, CLCA1, ACP5, TREM2,
CEACAM1, C3, CPE, ATP10B, IFIT5, TMEM176A, CREM, NIBAN1, TMEM176B, BTG3, HTRA1, HDAC9, PDZD2, MECOM, HERC6, CARMIL1, SLC39A8, MT1M, CD69, GPNMB, ITGB2, FHL1, GPM6B, TUBB2B, PDIA3,
RNASE1, TGM2, ITM2A, MT1G, PLAUR, LAMA4, FCGR2B, PDE4B, PSMA7, CRELD2, A2M, MSR1, IFIT2, TYROBP, CASP2, BEX4, C1orf54, PTGER4, HAMP, CXCL8, GATA6, GPX2, PLN, PRKACB, IFI35,
RAB8B, KLF9, SELENOW, DLST, APOC2, CD83, DKK3, IFI16, DHRS9, MT1HL1, FBP1, FXYD6, RIGI, ACTG2, ATIC, RBM34, MAB21L2, SOD3, RNASE6, VWA5A, BCL2A1, PEG3, ADORA2B, ZNF586, CALR,
ZIC1, REEP5, SHFL, CLIC5, RPL36, CITED2, HEATR1, HEY1, SLPI, DDX60, LYPD1, HNRNPL, SAMHD1, KIFAP3, IFIH1, TMBIM1, ARHGEF6, LAMA2, PTPRC, CCRL2, COX6B1, MFAP4, DES, HSD17B6, RARRES2,
AXL, DPYD, TRIM36, TAGLN2, DOK5, ADH1C, MS4A6A, CCNG1, GPX1, FOLR1, SLA, PRDX6, TSPAN8, SSPN, SLC4A4, LMO2, MSLN, LPXN, CHMP5, STAC, SPINK4, ITGA4, SYNPO, MTUS1, TPM4,
FXYD1, DNAJB9, TMEM59, ADH1B, LRRN3, RCBTB2, PIPOX, ITM2C, CEMIP, CES1, CCL22, PLTP, LMO3, EIF1, CLEC2B, EIF2AK2, SLN, EPHB2, DEFA5, CA4, IL1R1, RPS27L, NDRG2, PNMA2

Link: https://ncbi.nlm.nih.gov/gene/10507
